Gene set: CPC014 A549 24H-bml-st330-10.0
Species: Homo sapiens
Database: Enrichr library LINCS L1000 Chem Pert
Set type: genes differentially expressed after treatment with a drug or compound
Resource: https://clue.io/

Up-regulated or higher (45):
- ACTL7A (actin like 7A)
- ADA (adenosine deaminase)
- AGER (advanced glycosylation end-product specific receptor)
- AKT3 (AKT serine/threonine kinase 3)
- ALDH1L1 (aldehyde dehydrogenase 1 family member L1)
- ALG12 (ALG12 alpha-1,6-mannosyltransferase)
- ANGEL2 (angel homolog 2)
- APOE (apolipoprotein E)
- ATP2B1 (ATPase plasma membrane Ca2+ transporting 1)
- ATP6V0E1 (ATPase H+ transporting V0 subunit e1)
- CDC14A (cell division cycle 14A)
- DDB2 (damage specific DNA binding protein 2)
- DGCR6L (DiGeorge syndrome critical region gene 6 like)
- DNAJC6 (DnaJ heat shock protein family (Hsp40) member C6)
- DNM1L (dynamin 1L)
- DNMT1 (DNA methyltransferase 1)
- DPT (dermatopontin)
- ERG28 (ergosterol biosynthesis 28 homolog)
- HERC5 (HECT and RLD domain containing E3 ubiquitin protein ligase 5)
- HNRNPA3 (heterogeneous nuclear ribonucleoprotein A3)
- HTR3A (5-hydroxytryptamine receptor 3A)
- IDH3A (isocitrate dehydrogenase (NAD(+)) 3 catalytic subunit alpha)
- IFT74 (intraflagellar transport 74)
- JPT2 (Jupiter microtubule associated homolog 2)
- JUN (Jun proto-oncogene, AP-1 transcription factor subunit)
- LMO4 (LIM domain only 4)
- LMX1B (LIM homeobox transcription factor 1 beta)
- MLEC (malectin)
- NIPSNAP1 (nipsnap homolog 1)
- NUDT18 (nudix hydrolase 18)
- P2RY14 (purinergic receptor P2Y14)
- P2RY2 (purinergic receptor P2Y2)
- PBX1 (PBX homeobox 1)
- PKP3 (plakophilin 3)
- PMEPA1 (prostate transmembrane protein, androgen induced 1)
- PPFIBP2 (PPFIB scaffold protein 2)
- PTGDR (prostaglandin D2 receptor)
- RBCK1 (RANBP2-type and C3HC4-type zinc finger containing 1)
- S100A13 (S100 calcium binding protein A13)
- STK38 (serine/threonine kinase 38)
- TATDN2 (TatD DNase domain containing 2)
- TCP10L3 (t-complex 10 like 3 (pseudogene))
- WSB1 (WD repeat and SOCS box containing 1)
- XK (X-linked Kx blood group antigen, Kell and VPS13A binding protein)
- ZSCAN32 (zinc finger and SCAN domain containing 32)

Down-regulated or lower (68):
ADCK2 ASB1 B4GALT3 NRG1 STAT5B EIF4EBP1 EPB41L1 FBXL6 MYL9 ABHD2 FGA SLC35F2 GUCY1A2 BAHD1 ELK4 BTC DLEC1 NR0B1 ZNF783 ZNF91 CTDP1 ANXA5 TIMELESS MRPS2 BABAM2
FGFR2 COPZ2 PTK2B GM2A ADCY1 DAXX NOP14-AS1 TMEM97 ALOX12 EED OXCT1 SNCA ESS2 ZNHIT2 ARMH3 CYP2D6 PVRIG CIAO3 LAGE3 JMJD6 ZMIZ1 PGRMC1 DUSP3 CDKL5 CIB2
GNAS GFI1B GNG11 PTPN21 ACOT13 CCNC ZNF862 HROB INPP1 KIFBP DRAP1 WASHC3 FERMT2 CNTLN ACTB ATP6V1D ADRB2 EBF2
